CPC006 JHUEM2 6H-salermide-120.0
Homo sapiens, Enrichr library LINCS L1000 Chem Pert

Set type: genes differentially expressed after treatment with a drug or compound
Resource: https://clue.io/

Up-regulated or higher (78):
- ITCH (itchy E3 ubiquitin protein ligase)
- ZNF821 (zinc finger protein 821)
- ZNF329 (zinc finger protein 329)
- NR0B2 (nuclear receptor subfamily 0 group B member 2)
- PLSCR2 (phospholipid scramblase 2)
- AAK1 (AP2 associated kinase 1)
- APEH (acylaminoacyl-peptide hydrolase)
- NR2E3 (nuclear receptor subfamily 2 group E member 3)
- PLS3 (plastin 3)
- SMYD3 (SET and MYND domain containing 3)
- PODXL (podocalyxin like)
- RFX1 (regulatory factor X1)
- NABP1 (nucleic acid binding protein 1)
- CLN3 (CLN3 lysosomal/endosomal transmembrane protein, battenin)
- BBS10 (Bardet-Biedl syndrome 10)
- RPAP1 (RNA polymerase II associated protein 1)
- ANKRD12 (ankyrin repeat domain 12)
- PVR (PVR cell adhesion molecule)
- TRIM13 (tripartite motif containing 13)
- GFAP (glial fibrillary acidic protein)
- PLXNB1 (plexin B1)
- PLXDC1 (plexin domain containing 1)
- HAVCR1 (hepatitis A virus cellular receptor 1)
- SLC38A7 (solute carrier family 38 member 7)
- VAPB (VAMP associated protein B and C)
- JUN (Jun proto-oncogene, AP-1 transcription factor subunit)
- CCDC59 (coiled-coil domain containing 59)
- NRTN (neurturin)
- CACNG5 (calcium voltage-gated channel auxiliary subunit gamma 5)
- CASQ1 (calsequestrin 1)
- AASS (aminoadipate-semialdehyde synthase)
- TADA3 (transcriptional adaptor 3)
- PRX (periaxin)
- IFNGR1 (interferon gamma receptor 1)
- TBC1D1 (TBC1 domain family member 1)
- NPAS1 (neuronal PAS domain protein 1)
- ETF1 (eukaryotic translation termination factor 1)
- NOTCH1 (notch receptor 1)
- C2CD5 (C2 calcium dependent domain containing 5)
- ASRGL1 (asparaginase and isoaspartyl peptidase 1)
- SQLE (squalene epoxidase)
- SLC27A3 (solute carrier family 27 member 3)
- BTF3P11 (basic transcription factor 3 pseudogene 11)
- IL17RC (interleukin 17 receptor C)
- ADH5 (alcohol dehydrogenase 5 (class III), chi polypeptide)
- SLC30A10 (solute carrier family 30 member 10)
- CD81 (CD81 molecule)
- BEX4 (brain expressed X-linked 4)
- C11orf71 (chromosome 11 open reading frame 71)
- GUF1 (GTP binding elongation factor GUF1)
- SOD2 (superoxide dismutase 2)
- MFSD1 (major facilitator superfamily domain containing 1)
- SPPL2B (signal peptide peptidase like 2B)
- SRGN (serglycin)
- SNAPC3 (small nuclear RNA activating complex polypeptide 3)
- PLP1 (proteolipid protein 1)
- POLR3F (RNA polymerase III subunit F)
- PRCP (prolylcarboxypeptidase)
- PLSCR4 (phospholipid scramblase 4)
- NRP2 (neuropilin 2)
- HOMER2 (homer scaffold protein 2)
- DTNA (dystrobrevin alpha)
- CEP76 (centrosomal protein 76)
- SPN (sialophorin)
- PKP3 (plakophilin 3)
- PLXNA1 (plexin A1)
- DCAF10 (DDB1 and CUL4 associated factor 10)
- CCNC (cyclin C)
- CCL25 (C-C motif chemokine ligand 25)
- ATP2C1 (ATPase secretory pathway Ca2+ transporting 1)
- ATP5F1D (ATP synthase F1 subunit delta)
- SYNRG (synergin gamma)
- NRSN2 (neurensin 2)
- NQO2 (N-ribosyldihydronicotinamide:quinone dehydrogenase 2)
- CBFA2T2 (CBFA2/RUNX1 partner transcriptional co-repressor 2)
- CYP4A11 (cytochrome P450 family 4 subfamily A member 11)
- SLC29A1 (solute carrier family 29 member 1 (Augustine blood group))
- SLC22A1 (solute carrier family 22 member 1)

Down-regulated or lower (79):
- SERPINA6 (serpin family A member 6)
- IDH2 (isocitrate dehydrogenase (NADP(+)) 2)
- ZNF783 (zinc finger protein 783)
- NFATC4 (nuclear factor of activated T cells 4)
- HOXD10 (homeobox D10)
- CHEK2 (checkpoint kinase 2)
- CAPZA1 (capping actin protein of muscle Z-line subunit alpha 1)
- RAB11FIP2 (RAB11 family interacting protein 2)
- GBE1 (1,4-alpha-glucan branching enzyme 1)
- ASAP3 (ArfGAP with SH3 domain, ankyrin repeat and PH domain 3)
- UBE2J1 (ubiquitin conjugating enzyme E2 J1)
- YRDC (yrdC N6-threonylcarbamoyltransferase domain containing)
- HELZ (helicase with zinc finger)
- COPE (coat protein complex I subunit epsilon)
- DHRS9 (dehydrogenase/reductase 9)
- TCERG1 (transcription elongation regulator 1)
- ABCF2 (ATP binding cassette subfamily F member 2)
- CENPM (centromere protein M)
- CAPRIN2 (caprin family member 2)
- SH3BP5 (SH3 domain binding protein 5)
- PUF60 (poly(U) binding splicing factor 60)
- CENPC (centromere protein C)
- CEBPE (CCAAT enhancer binding protein epsilon)
- ATF7IP (activating transcription factor 7 interacting protein)
- AP3S2 (adaptor related protein complex 3 subunit sigma 2)
- CPS1 (carbamoyl-phosphate synthase 1)
- EEF1D (eukaryotic translation elongation factor 1 delta)
- AGPAT3 (1-acylglycerol-3-phosphate O-acyltransferase 3)
- ANGEL2 (angel homolog 2)
- AIF1 (allograft inflammatory factor 1)
- EXOSC5 (exosome component 5)
- EPS8 (EGFR pathway substrate 8, signaling adaptor)
- IDH3G (isocitrate dehydrogenase (NAD(+)) 3 non-catalytic subunit gamma)
- DHRS2 (dehydrogenase/reductase 2)
- LINC01565 (long independently transcribed non-coding RNA 1565)
- ZNHIT2 (zinc finger HIT-type containing 2)
- ARMCX6 (armadillo repeat containing X-linked 6)
- CPS1-IT1 (CPS1 intronic transcript 1)
- COL18A1 (collagen type XVIII alpha 1 chain)
- GUSBP11 (GUSB pseudogene 11)
- LIG3 (DNA ligase 3)
- CEP68 (centrosomal protein 68)
- AP2S1 (adaptor related protein complex 2 subunit sigma 1)
- FAM182B (family with sequence similarity 182 member B)
- CTSD (cathepsin D)
- DNAJC7 (DnaJ heat shock protein family (Hsp40) member C7)
- ANXA11 (annexin A11)
- ATP5MG (ATP synthase membrane subunit g)
- ARMH3 (armadillo like helical domain containing 3)
- DNAJC22 (DnaJ heat shock protein family (Hsp40) member C22)
- COLGALT2 (collagen beta(1-O)galactosyltransferase 2)
- BUB1 (BUB1 mitotic checkpoint serine/threonine kinase)
- CCND3 (cyclin D3)
- DOCK6 (dedicator of cytokinesis 6)
- ECE2 (endothelin converting enzyme 2)
- EEF1G (eukaryotic translation elongation factor 1 gamma)
- C11orf58 (chromosome 11 open reading frame 58)
- CIB2 (calcium and integrin binding family member 2)
- ZNHIT6 (zinc finger HIT-type containing 6)
- FAM13A (family with sequence similarity 13 member A)
- EML3 (EMAP like 3)
- CLU (clusterin)
- ACAA2 (acetyl-CoA acyltransferase 2)
- CYP2A7 (cytochrome P450 family 2 subfamily A member 7)
- ASGR2 (asialoglycoprotein receptor 2)
- SOS2 (SOS Ras/Rho guanine nucleotide exchange factor 2)
- DEPDC5 (DEP domain containing 5, GATOR1 subcomplex subunit)
- BCLAF1 (BCL2 associated transcription factor 1)
- NPRL3 (NPR3 like, GATOR1 complex subunit)
- ADAMTS2 (ADAM metallopeptidase with thrombospondin type 1 motif 2)
- ADRA1A (adrenoceptor alpha 1A)
- MIA2 (MIA SH3 domain ER export factor 2)
- AP1M2 (adaptor related protein complex 1 subunit mu 2)
- ELAVL4 (ELAV like RNA binding protein 4)
- CEP97 (centrosomal protein 97)
- HMOX1 (heme oxygenase 1)
- ENSA (endosulfine alpha)
- CCNA1 (cyclin A1)
- CLIC1 (CLIC family member 1)
